Gene set: MGS237 Murine prim myotube 48h diff v 0h diff GSE24811
Species: Mus musculus
Database: Enrichr library SysMyo Muscle Gene Sets
Study: GSE24811
Set type: genes differentially expressed in disease samples or models against controls
Resource: http://sys-myo.rhcloud.com/

Up-regulated or higher (300):
Msmo1, Arxes2, Itm2a, Sema3c, Srpk3, Sec14l1, Lmod3, Mymk, Slc44a4, H3c14, Prob1, Ddc, Prkag3, Txlnb, Sorbs1, Slc12a2, Wdr44, Cacng6, Cacna2d1, Prelid2, Cmya5, Ablim2, Ankrd23, Klhl31, Myom2,
Tead4, Mtcl1, Tnnt3, Fam78a, Mypn, Traf3ip3, Serpinb1a, Cavin4, Nsdhl, Mospd1, Eepd1, Fn3k, Serping1, Dag1, Dclk1, Pitx2, Rrad, Dpep1, Mtss2, Best3, Cpt1b, Mybpc1, Ppp1r3a, Usp13, Mb,
Myl6b, Ryr1, Fsd1l, Myl4, Tspan13, Tnni1, Herc3, Sypl2, Actc1, Trim63, Gyg1, Uap1l1, Coq8a, Fndc5, Fam241a, AI464131, Tekt5, Pgam2, Mrln, Myf6, Dysf, Tbx15, Cacnb1, Stc2, Rhoh,
Fst, Tcap, Crat, Crym, Sel1l3, Adcy8, Myh4, Pstpip1, Srl, Atp9a, Abcc9, Apobec2, Ptges3l, Exoc6, P2rx5, Mstn, Fam171a2, Neurl1a, Rftn2, Itgb6, Dbndd1, B3galt2, Atp1b1, Abra, Slc2a4,
Klhl41, Dlg2, Chn2, Fxyd6, Clic3, Limch1, Alpk3, Dhrs7c, As3mt, Frmpd1, Scn4a, Snta1, Myo18b, Rhoq, Pgm5, Inpp4b, Tnnc2, Cav3, Cox7a1, Adss1, H1f2, Ano5, Cpeb2, Ablim3, Casq2,
Hmgcs1, Bex1, Tm6sf1, Ttn, Itgb1bp2, Fry, Ankrd44, Lmcd1, Ankrd2, Mcu, Cnr1, Sh3bgr, Mybph, Fgf13, Tmem38a, Tgfb3, Ppp1r27, Cyp51, Smyd1, Ckm, 2310002L09Rik, Ndrg2, Sorbs2, Baiap2l1, Art1,
Frem2, Cdc42ep2, Atp1a2, Tmem182, Myh3, Klhl13, Hif1an, Adamtsl2, Fras1, Xirp1, Prkcq, Lmod2, Zdbf2, Ampd1, Gprc5c, Ldb3, Gamt, Pdk2, Acsl6, Gcnt1, Slco5a1, Ehbp1l1, Gatm, Adamts5, Adamts1, Scd1,
Pim1, Gjd4, Bhlhe40, Folr1, Ogn, Kcnk13, Tnnc1, Cd36, Capn3, Myoz2, Calr4, Myh1, Hrc, Ache, Cacna1s, Amot, Aamdc, Gys1, Mylk4, Rab40b, Insig1, Mboat2, Mfap4, Ip6k3, Kank1,
Actn2, Cox8b, Mustn1, Hspb3, Obscn, Unc45b, Klhl40, Srgap1, Tmem117, Trim72, Tecrl, Fbxl22, Fhod3, Copz2, Tmem38b, Casq1, Twf2, Usp2, Gpd1l, Fgf7, Klhl30, Pacsin3, Bcam, Pfkm, Hspb7,
Jph1, Nrap, Tmem62, Cacng1, Fgf21, Hsd17b7, Cyp1b1, Rdh10, Hdac9, Nmrk2, C1ql3, Ccdc141, H2bc4, S1pr1, Sln, Ppfia4, Tnni2, Tmem120b, Mylpf, Atp13a5, Myh8, Prkaa2, Trdn, Rbfox1, Smtnl2,
Trp63, Prnp, Ldlrad3, Hjv, Acaa2, Tmod1, Lrrc39, Asb2, Fibin, Filip1, Gpr37, Mlip, Cox6a2, Prkg1, Popdc2, Gja5, Entrep1, Chchd10, Smpx, Neurl2, Naca, Sort1, Akap6, Myot, Fsd2,
Myom1, Dmd, Cap2, Hspb2, Rap1gap2, P2ry10b, Erbb3, Acss2, Ckmt2, Agl, Afap1l1, Reep1, Cmbl, Kcnj2, Sgcg, Plce1, Pygm, Atp2a1, Nav2, Pdlim3, Kcnn3, Mef2c, Arpp21, Plpp7
